Simvastatin-15 mg/kg in Corn Oil-Rat-Kidney-0.25d
Rattus norvegicus, Enrichr library DrugMatrix

Set type: genes differentially expressed in rat or human cells and tissues after a compound
Resource: https://ntp.niehs.nih.gov/drugmatrix/

Up-regulated or higher (323):
Aanat, Abca2, Abcb10, Abhd8, Abtb2, Acsm2, Acta2, Acyp1, Adora3, Adra1b, Auh, Akap4, Akr1b1, Aldh16a1, Aldh6a1, Alpk3, Amacr, Amfr, Anapc2, Ankrd13c, Anxa1, Apoa1, Arf5, Arl8a, Asic3,
Asxl1, Atp1a3, Atp5mf, Atp6v0b, Atp6v1f, Atp6v1h, B3gnt7, Baat, Bach1, Banf1, Bles03, C1qbp, C5h1orf210, C9h2orf69, Ca2, Calb1, Capn15, Capn9, Ccl6, Ccng1, Cd74, Cdc42, Cdc50a, Cdk20, Cdk9,
Ceacam9, Cfl1, Chmp6, Chpt1, Chrna1, Chst10, Churc1, Clta, Cltrn, Cmc1, Cmpk1, Col4a5, Cops9, Cox5a, Cox7b, Cpq, Cpt1a, Creb1, Cryz, Cspg4, Csrp1, Cstb, Ctsh, Cxxc5, Cyp1a1,
Cyp2e1, Cyp4a8, Dapk1, Dcn, Ddx24, Dek, Dnaja2, Dpp7, Dusp2, Dynll1, Eif2s2, Eif3h, Emc3, Eps8, Faap24, Fam98a, Farsb, Fbl, Fbxo9, Fcf1, Fh, Fkbp1a, Flna, Foxa3, Foxn3,
Fth1, Fundc1, Fzd5, Gatad2b, Gchfr, Gclm, Ghdc, Gjb1, Gldc, Gnpnat1, Gpha2, Gpx3, Grhpr, Grsf1, Gsta2, Gsta3, Gstp1, Guk1, Hadh, Hdac6, Hfe, Hibadh, Hif1a, Hmga2, Hmgb1,
Hrg, Hsd11b2, Hspa5, Hypk, Ibsp, Id2, Inhbe, Inmt, Ints13, Ivns1abp, Jade1, Katnbl1, Kcna2, Kdelr1, Kdelr2, Kiaa1191, Klhl22, Kmt2b, Lage3, Lamtor2, Ldha, Leng9, Lmcd1, LOC103690178, LOC302085,
LOC690257, Luc7l2, Lyz2, Macroh2a1, Manf, Marchf9, Mgat3, Mgp, Mif, Mlycd, Mmgt2, Mmp2, Mpst, Mrps5, Mrps7, Mtrf1l, Mtss1, Mtus1, Muc17, Myh9, Myo9a, Nat8f3, Ncbp1, Ndfip1, Ndufa3,
Ndufb11, Ndufb7, Ndufs2, Ndufs6, Ndufs7, Ndufv2, Nherf1, Nlgn2, Nlrp6, Nme2, Nop10, Npc2, Nptxr, Numb, Nupr1, Odc1, Orm1, P2rx2, Pabir1, Pacsin2, Papss1, Pck1, Pcmtd2, Pdcd6ip, Pecr,
Perp, Pip5k1c, Pkd2, Pklr, Pld2, Pmp22, Pola2, Polr2i, Popdc2, Ppargc1a, Ppm1f, Ppp1r36, Ppp4r3a, Prcc, Prpsap2, Psma2, Psmb4, Psmd12, Psph, Pth2r, Ptpn7, Qki, Rab5if, Rad23b, Rai14,
Ran, Ren, RGD1561181, RGD1564906, Rhoa, Rnf128, Rpl23, Rpl29, Rpl35a, Rpl6, Rps10, Rps17, Rps20, Rps3a, Rps7-ps20, Rps8, Rrp7a, Rtl8a, S100a1, S100b, Sar1b, Sars1, Sccpdh, Scn4a, Sdf2l1,
Septin5, Serpini2, Sert1, Setd1a, Shmt2, Slc22a12, Slc29a3, Slc4a1, Slc7a12, Slco1a1, Slco4a1, Slk, Slpi, Smad5, Smndc1, Smpd1, Snrpel1, Sod1, Son, Spns1, Spon2, Spp1, Srrm2, Ssna1, Sstr2,
Stmn1, Stt3b, Stx7, Sub1, Tacr1, Tagln, Tceal8, Tent4b, Tgoln2, Thap4, Timm8a1, Tln2, Tmed10, Tmem50a, Tnf, Tnfrsf11b, Tnfsf12, Tns1, Tpm4, Tprkb, Tpt1, Trnt1, Tsc22d3, Tsc22d4, Ttc13,
Txndc12, Ubl3, Ufsp2, Ugdh, Ugp2, Umod, Uqcrh, Usp2, Usp33, Utp3, Vamp4, Vdr, Vegfa, Vipr1, Vps29, Vps51, Wfdc2, Xpo1, Xylb, Yipf1, Ywhah, Zfp746, Zmynd8

Down-regulated or lower (277):
Abhd14a, Abhd14b, Acaa1b, Acaa2, Acadl, Acadm, Acadvl, Acat1, Acox1, Acsl4, Acss2, Actl6a, Acy1, Adam15, Adss2, Agxt2, Ahcy, Aifm1, Akr1a1, Alas2, Ammecr1l, Anapc11, Ankmy2, Ap2m1, Apcs,
Apoe, Apoo, Arhgef12, Arl6ip5, Armc10, Arpin, Atp1b1, Atp5f1a, Atp5f1c, Atp5mc1, Atp5mc3, Atp6ap2, Atp6v1a, Atp6v1c1, Atrnl1, Bckdk, Bkgd, Bnip3l, Bsg, C13h1orf115, C17h6orf62-ps1, C18h18orf32, Calm3, Calml4, Casr,
Cbs, Ccdc47, Cdipt, Cdv3l1, Cisd1, Clcnka, Cnn3, Coa4, Coa5, Commd8, Comt, Coprs, Cops4, Csde1, Ctbp1, Ctdsp1, Ctsd, Ctsl, Cuta, Cwc27, Cx3cl1, Cxcl12, Cyb5a, Cycs, Dars1,
Dcxr, Ddc, Dio1, Dpp4, Dus1l, Dusp7, Eci3, Ehhadh, Eif3g, Eif5, Epcam, Ephx2, Espn, Ets1, Fahd2a, Fbln5, Fbp1, Fbxw5, Fmo1, Folr1, Ftcd, Fxyd2, G6pc1, Gabarap, Gars1,
Gclc, Ggh, Glul, Gnb1, Grn, Gstt3, H1f0, Haao, Hao2, Hbs1l, Hexa, Hnrnpa1, Hnrnpf, Hnrnpk, Hnrnpm, Hprt1, Hspa8, Htra1, Iah1, Igfbp5, Ip6k1, Kctd6, Khk, Klc1, Pnp,
Lgals3bp, LOC690109, Lrp2, Lrpap1, Lyplal1, Macrod1, Maf1, Manba, Mcee, Mcrip2, Mgat4b, Minpp1, Mogs, Mpc1, Mpp1, Mrfap1, Mrpl15, Mrpl17, Mrpl28, Mrps23, Mrps33, Mtarc2, Nap1l4, Ndufaf8, Ndufb8,
Nek7, Nfib, Nit1, Nit2, Nnt, Nr1h3, Nudt16l1, Oplah, Osgin1, Pacc1, Pah, Park7, Pbld1, Pcca, Pccb, Pdia3, Pfdn2, Pgk1, Pgrmc1, Phb2, Phpt1, Pitpnb, Pkig, Plcg1, Pmpca,
Podxl, Ppp2cb, Prelid1, Proc, Prph, Psat1, Psma4, Psmb3, Psmb7, Psmd2, Psme4, Ptgr2, PTHR1, Pts, Pttg1ip, Puf60, Pyroxd2, Rab11a, Rab17, Rab29, Rbbp7, Rbp1, Rbpms2, Retsat, Rhot1,
Rida, Rnf10, Rnpep, Rpl12, Rps15, Rps6, RT1-Da, Scnm1, Sdcbp, Sdhb, Selenof, Selenoh, Selenop, Sephs2, Serf2, Serp1, Sft2d2, Skap2, Slc19a1, Slc22a18, Slc25a10, Slc25a30, Slc25a4, Slc27a2, Slc38a2,
Slc3a1, Slc4a4, Slc7a9, Snrpb, Snw1, Snx3, Snx5, Sod2, Sostdc1, Sparc, Spp2, Srsf5, Stat3, Stip1, Stmp1, Sult1c2a, Dst, Sumo3, Sypl1, Taldo1, Tbce, Tcp1, Tff3, Tgm2, Thada,
Thnsl2, Timm17a, Tm9sf4, Tmem147, Tmem14c, Tmem176a, Tmem183a, Tmem256, Tmlhe, Tprg1l, Trim11, Trim28, Trim35, Tsen15, Tspan3, Tst, Ttc1, Tubb4b, Txn1, Uap1l1, Use1, Uso1, Vamp2, Vdac2, Wdr1,
Wdr83os, Zfp36l1
